Organism: Homo sapiens
Source: Harmonizome dataset Carcinogenome Chemical Perturbation Carcinogenicity Signatures
Set type: small molecule perturbation
Association: gene-small molecule perturbation associations by differential expression of gene following small molecule perturbation
Measurement: gene expression by L1000 assay

Increased expression (28):
- CIAO3 (cytosolic iron-sulfur assembly component 3)
- UBQLN2 (ubiquilin 2)
- CYCS (cytochrome c, somatic)
- MYLK (myosin light chain kinase)
- CCNF (cyclin F)
- SQOR (sulfide quinone oxidoreductase)
- ADRB2 (adrenoceptor beta 2)
- PMM2 (phosphomannomutase 2)
- LYN (LYN proto-oncogene, Src family tyrosine kinase)
- RPP38 (ribonuclease P/MRP subunit p38)
- RRS1 (regulator of ribosome synthesis 1)
- SFTPB (surfactant protein B)
- FZD7 (frizzled class receptor 7)
- ABHD6 (abhydrolase domain containing 6, acylglycerol lipase)
- MAP3K4 (mitogen-activated protein kinase kinase kinase 4)
- CYB561 (cytochrome b561)
- STIMATE (STIM activating enhancer)
- HLA-DRA (major histocompatibility complex, class II, DR alpha)
- TIMM22 (translocase of inner mitochondrial membrane 22)
- HERC6 (HECT and RLD domain containing E3 ubiquitin protein ligase family member 6)
- CHN1 (chimerin 1)
- NR1H2 (nuclear receptor subfamily 1 group H member 2)
- CXCL2 (C-X-C motif chemokine ligand 2)
- MAP7 (microtubule associated protein 7)
- GATA2 (GATA binding protein 2)
- GARRE1 (granule associated Rac and RHOG effector 1)
- TEX10 (testis expressed 10)
- TCFL5 (transcription factor like 5)

Decreased expression (54):
- LDHD (lactate dehydrogenase D)
- ZNF586 (zinc finger protein 586)
- MAPK13 (mitogen-activated protein kinase 13)
- COG7 (component of oligomeric golgi complex 7)
- GNAS (GNAS complex locus)
- CCNB2 (cyclin B2)
- IARS2 (isoleucyl-tRNA synthetase 2, mitochondrial)
- NISCH (nischarin)
- OXA1L (OXA1L mitochondrial inner membrane insertase)
- CTSD (cathepsin D)
- USP36 (ubiquitin specific peptidase 36)
- PEG10 (paternally expressed 10)
- ST3GAL1 (ST3 beta-galactoside alpha-2,3-sialyltransferase 1)
- TRMT2B (tRNA methyltransferase 2B)
- HTN1 (histatin 1)
- ABITRAM (actin binding transcription modulator)
- ERO1A (endoplasmic reticulum oxidoreductase 1 alpha)
- HTN3 (histatin 3)
- PCDHA2 (protocadherin alpha 2)
- ARPIN-AP3S2 (ARPIN-AP3S2 readthrough)
- VDAC1 (voltage dependent anion channel 1)
- RNF125 (ring finger protein 125)
- FN3K (fructosamine 3 kinase)
- ADGRF1 (adhesion G protein-coupled receptor F1)
- GRTP1 (growth hormone regulated TBC protein 1)
- TMEM53 (transmembrane protein 53)
- KCNJ14 (potassium inwardly rectifying channel subfamily J member 14)
- MUC7 (mucin 7, secreted)
- CEMP1 (cementum protein 1)
- ETV3 (ETS variant transcription factor 3)
- CHRND (cholinergic receptor nicotinic delta subunit)
- TEP1 (telomerase associated protein 1)
- MPC2 (mitochondrial pyruvate carrier 2)
- ANXA10 (annexin A10)
- IFNA6 (interferon alpha 6)
- VPREB1 (V-set pre-B cell surrogate light chain 1)
- PCDHGC3 (protocadherin gamma subfamily C, 3)
- PPP4R3B (protein phosphatase 4 regulatory subunit 3B)
- SGCA (sarcoglycan alpha)
- KRT3 (keratin 3)
- EIF5 (eukaryotic translation initiation factor 5)
- TBKBP1 (TBK1 binding protein 1)
- RNASE12 (ribonuclease A family member 12 (inactive))
- ADAMTSL2 (ADAMTS like 2)
- PDE11A (phosphodiesterase 11A)
- MYF6 (myogenic factor 6)
- GPR37L1 (G protein-coupled receptor 37 like 1)
- LSP1 (lymphocyte specific protein 1)
- NAA16 (N-alpha-acetyltransferase 16, NatA auxiliary subunit)
- CDKL3 (cyclin dependent kinase like 3)
- PDHX (pyruvate dehydrogenase complex component X)
- OR2H2 (olfactory receptor family 2 subfamily H member 2)
- ZNF667 (zinc finger protein 667)
- RBM34 (RNA binding motif protein 34)

Set: CRCGN010_HEPG2_24H:J05
2-methyl-2-[4-(1,2,3,4-tetrahydro-1-naphthalenyl)phenoxy]propanoic acid 1.33 um perturbation at 24 h in HEPG2 (Carcinogenome)
